Organism: Homo sapiens
Source: Enrichr library LINCS L1000 Chem Pert
Set type: genes differentially expressed after treatment with a drug or compound
Resource: https://clue.io/

Up-regulated or higher (43):
ABLIM1, AHNAK, AKR1C2, AKR1C3, ALDH2, ANXA5, CAST, CD40, CES1, CRIP1, CYP2B7P, DUSP1, ERBB2, FGB, FGG, FOS, FTH1, GADD45B, HLA-B, HLA-C, HLA-F, HPGD, IFI27, ISG15, KYNU,
LAMA3, LMCD1, LUM, MYH10, MYLK, NNMT, PAPSS2, PHYH, RNASE4, S100A10, SCGB1A1, SERPINE1, SFTPB, SLC7A7, SLPI, SULT1A1, TIMP1, UGDH

Down-regulated or lower (43):
- ARL4C (ARF like GTPase 4C)
- BHLHE41 (basic helix-loop-helix family member e41)
- CHAC1 (ChaC glutathione specific gamma-glutamylcyclotransferase 1)
- CHN2 (chimerin 2)
- CTNNAL1 (catenin alpha like 1)
- CXCL1 (C-X-C motif chemokine ligand 1)
- DHRS2 (dehydrogenase/reductase 2)
- DUSP4 (dual specificity phosphatase 4)
- DUSP6 (dual specificity phosphatase 6)
- ENC1 (ectodermal-neural cortex 1)
- EPHA2 (EPH receptor A2)
- FGF13 (fibroblast growth factor 13)
- FLRT2 (fibronectin leucine rich transmembrane protein 2)
- FOSL1 (FOS like 1, AP-1 transcription factor subunit)
- GATM (glycine amidinotransferase)
- ITM2A (integral membrane protein 2A)
- LDHB (lactate dehydrogenase B)
- LYZ (lysozyme)
- MAFF (MAF bZIP transcription factor F)
- MAST4 (microtubule associated serine/threonine kinase family member 4)
- MMP9 (matrix metallopeptidase 9)
- MRPS2 (mitochondrial ribosomal protein S2)
- NIBAN1 (niban apoptosis regulator 1)
- PCSK1 (proprotein convertase subtilisin/kexin type 1)
- PDE4B (phosphodiesterase 4B)
- PHLDA1 (pleckstrin homology like domain family A member 1)
- PRSS2 (serine protease 2)
- PTGS2 (prostaglandin-endoperoxide synthase 2)
- RGS1 (regulator of G protein signaling 1)
- RGS2 (regulator of G protein signaling 2)
- SAMSN1 (SAM domain, SH3 domain and nuclear localization signals 1)
- SATB1 (SATB homeobox 1)
- SERPINB2 (serpin family B member 2)
- SERPINE2 (serpin family E member 2)
- SLC20A1 (solute carrier family 20 member 1)
- SLC4A4 (solute carrier family 4 member 4)
- SPRR3 (small proline rich protein 3)
- SPRY2 (sprouty RTK signaling antagonist 2)
- ST3GAL5 (ST3 beta-galactoside alpha-2,3-sialyltransferase 5)
- STEAP1 (STEAP family member 1)
- TFPI2 (tissue factor pathway inhibitor 2)
- TRIB2 (tribbles pseudokinase 2)
- USP6NL (USP6 N-terminal like)

Gene set: LJP005 A549 24H-PD-184352-0.37
